Organism: Homo sapiens
Source: Harmonizome dataset LINCS L1000 CMAP Signatures of Differentially Expressed Genes for Small Molecules
Set type: small molecule perturbation
Association: gene-small molecule associations by differential expression of gene following small molecule perturbation
Measurement: gene expression by L1000 assay

Increased expression (186):
1060P11.3, ADD3, ALB, ALDOB, ALOX5, AREG, ARHGEF2, ARMCX1, ARMCX3, ARNT2, ARPP19, ASNS, ASS1, ATF3, ATF4, BAMBI, BEX1, BEX4, BRD4, BSG, BTG2, BTG3, CA2, CARS1, CBS,
CCDC92, CCL20, CCL4, CCL8, CCNL1, CD24, CD52, CDKN1A, CEBPG, CEMIP, CHAC1, CHI3L1, CLC, CLDND1, CLIC5, COL1A1, CPE, CRABP2, CXADR, CXCL10, CXCL14, CXCL2, CXCL3, CXCL5, CYBRD1,
CYP4B1, CYTIP, DAAM2, DCN, DDX17, DIPK1A, DNAJB9, DUSP1, DYNLT3, DYRK3, EDN1, EGFL6, EIF1, ERBB4, ETS2, FGFR2, FKBP11, FOXO4, FUT1, FZD10, GADD45A, GAGE3, GARS1, GBP1, GMFG,
GPX3, GPX7, GRB7, GREM1, GSDMB, GSPT2, GZMB, H2AC6, H2BC5, HBB, HCP5, HERPUD1, HLA-B, HSPA13, HSPA6, ID2, IDO1, IFITM1, IGFBP2, IGHM, IGKC, IGKV1-5, IGKV4-1, IGL, IRF7,
IRF9, ITM2B, JOSD1, KRT17, LAMP3, LUC7L3, MAFF, MAGEA3, MAGEA6, MAP1LC3B, MARS1, MFAP5, MIR22HG, MMP12, MMP19, MSLN, MT1M, MXI1, NR4A2, NUPR1, P4HTM, PCK2, PDGFRA, PDZK1IP1, PELI1,
PGGHG, PHGDH, PIEZO2, PIK3CA, PLVAP, PMAIP1, PRAF2, PRAME, PSAT1, PTGS2, PTN, RAB11FIP1, RARRES2, RBP1, REG1A, RGCC, RHOB, RNASE1, RNF11, RSAD2, SAT1, SCG5, SCGB1D2, SCGB2A1, SCGB2A2,
SDC3, SEC62, SERPINI1, SIK1, SLC3A2, SLC7A7, SNAI2, SOD2, SPOCK2, SST, STC2, TAF1D, TAP1, TCEAL9, TDO2, TERF2IP, THBS2, THY1, TICAM1, TIMP3, TMEM204, TMEM59, TNFAIP6, TOB1, TP53I3,
TPP1, TSC22D3, TST, TWIST1, VAMP1, VEGFA, VTCN1, WDR45, XBP1, ZFP36, ZNF423

Decreased expression (243):
RACGAP1, PLCB1, EFEMP1, ZC3H4, CEP55, CKS1B, WDFY3, CIT, FOXM1, KAT6B, AKAP7, MYC, CDH2, MYO10, PCM1, CDCA4, SCD, GALNT1, MKI67, BRIP1, PDSS2, PPARG, CCNA2, PLK1, ECI2,
CCNB2, SORBS1, RBMX, PLAG1, MATN2, MCM10, CDK1, PRKCA, KIF23, PCOLCE2, IGF2BP2, FAR2, AK4, PDE3B, HJURP, XPO1, TACC3, ME1, NUSAP1, MUC5B, UBR5, KYNU, CENPF, BASP1, NRCAM,
ITPR2, PSD3, HMMR, TFF1, RPS4Y1, PCLAF, BARD1, VWA8, MTSS1, CTSC, LAMC1, NNT, SLC16A3, TCF7L2, ITGA6, DET1, KPNA2, DLG5, TOP2A, HADH, CDKN3, SPC25, NRP1, KIF15, INPP4B,
ZNF652, JPT1, PSRC1, LRIG1, PEBP1, NR2F2, CDK19, MAP3K4, CPD, NETO2, ALCAM, NCAPG, MCM6, TOP2B, FGF13, ACSL3, ADK, ELAVL1, TUBB, SMARCC1, NUCKS1, CDCA3, PIK3C2B, TACC2, PDS5B,
RBBP4, DLGAP5, ENC1, MELK, HOXA10, TRRAP, NOTCH2, HOXC10, SERPINE1, TPX2, TRIM24, MCM4, MCM2, B3GNT1, ARID1A, RBPMS, VRK1, TLE1, TMEM100, STK39, ADGRG6, BLM, RRM2, C2CD5, FN1,
SPTBN1, GMDS, KIF11, MBNL1, PURA, PTDSS1, CCNB1, CCNF, CASK, DDX3Y, VCL, SUCLG2, CRYBG1, SPDEF, TTK, AURKB, KIF4A, MCM3, EPB41L2, UBE2C, BUB1, CARMIL1, NCAPH, PLOD2, JARID2,
RRM1, DIRAS3, UBE2S, ASPM, LRBA, NRIP1, EPS8, LPCAT1, SMAD3, HMGB2, MAD2L1, PLK4, COL4A2, SLC25A13, MGLL, LOXL1, CSE1L, HMGA2, TCN1, TGFBR2, ANP32E, ASF1A, ATF6, NEK2, SMC4,
ELOVL2, MNAT1, ZMIZ1, CENPE, CAV1, PTK2, MAP4K4, SETBP1, TMEM131, TNC, PIMREG, INSIG1, TFPI, PFKP, CDC20, PTTG1, LMNB1, TSEN2, TBC1D4, PLA2G2A, CENPA, ACACA, KIF2C, TRIP13, ASCC3,
PLCB4, AKR1C2, LPP, CAPN6, CDCA8, NFIB, CEP350, ANO10, MYOF, ST7, PUDP, NOTCH2NLA, GINS2, DAAM1, SHCBP1, TMPO, TDP1, GPSM2, WWTR1, KIF20A, ARHGDIB, GRB14, FOSL1, AFF1, TUBB4B,
TRIO, TNFRSF21, GATM, ARL6IP1, SVIL, PBK, TIAM1, ZWINT, HSPA8, MRTFB, CYFIP1, PRC1, ACTN1, AURKA, LAPTM4B, ATAD2, PAM, AHNAK

Set: BRD-M86331534_BJM-ctd2-9_PC3_24.0_h_10.0_um
